Organism: Homo sapiens
Source: Harmonizome dataset Tahoe Therapeutics Tahoe 100M Perturbation Atlas
Set type: drug perturbation
Association: gene-drug perturbation associations by differential expression of gene following drug perturbation
Measurement: gene expression by RNA-seq

Increased expression (100):
PDE4D, EFNA5, PDE10A, PSD3, CDH11, GRAMD1B, GDA, NAMPT, NRCAM, PM20D1, MYOF, PITPNC1, HSPD1, MCL1, COL5A2, RPS6, EPB41L3, KYNU, COL8A1, NALF1, MT2A, SLC2A3, HSP90AA1, GBE1, SLC39A8,
DST, LIMCH1, POTEF, TBC1D8, PHLDA1, PCBP2, PDLIM5, SEMA3A, MFF, CTSC, SLC2A13, SPTBN1, BASP1, GAPDH, EIF1, MSN, ASPH, TGFBI, TXNRD1, P3H2, KTN1, NPAS2, IMMP2L, PYGL, COL4A5,
SET, PKM, FLNB, DYNC1H1, TMSB10, TOP2A, PABPC1, SLC7A2, FNDC3B, ADAMTS6, PCBP3, CENPF, TMX4, ZC3HAV1, B2M, PPFIBP1, COL4A6, IGF2BP3, SLC38A2, RPL37A, APLP2, CD109, ESYT2, PTPN12, PTGR1,
PTEN, PRRC2C, CTSL, RPS19, RPL7, DOCK5, CARD16, DCBLD2, PLEKHA5, BCAR3, SLC25A3, LAMC1, PRKAA2, RNF19A, RABGAP1L, TBXT, ENO1, DOCK4, ATP2B1, DISP1, SFPQ, UTY, MAP3K20, SLC20A1, RPS8

Decreased expression (100):
- HSPA5 (heat shock protein family A (Hsp70) member 5)
- HSP90B1 (heat shock protein 90 beta family member 1)
- FN1 (fibronectin 1)
- TPT1 (tumor protein, translationally-controlled 1)
- CD55 (CD55 molecule (Cromer blood group))
- CANX (calnexin)
- PTMA (prothymosin alpha)
- SPAG9 (sperm associated antigen 9)
- RPS24 (ribosomal protein S24)
- SOD2 (superoxide dismutase 2)
- ABL2 (ABL proto-oncogene 2, non-receptor tyrosine kinase)
- ERO1A (endoplasmic reticulum oxidoreductase 1 alpha)
- PDIA4 (protein disulfide isomerase family A member 4)
- PDE3A (phosphodiesterase 3A)
- KDM3A (lysine demethylase 3A)
- OGA (O-GlcNAcase)
- MDM2 (MDM2 proto-oncogene)
- ELL2 (elongation factor for RNA polymerase II 2)
- TM4SF1 (transmembrane 4 L six family member 1)
- FTH1 (ferritin heavy chain 1)
- USP3 (ubiquitin specific peptidase 3)
- CALR (calreticulin)
- HILPDA (hypoxia inducible lipid droplet associated)
- BZW1 (basic leucine zipper and W2 domains 1)
- HIF1A (hypoxia inducible factor 1 subunit alpha)
- RAB1A (RAB1A, member RAS oncogene family)
- WSB1 (WD repeat and SOCS box containing 1)
- ANXA1 (annexin A1)
- RBPJ (recombination signal binding protein for immunoglobulin kappa J region)
- ARF1 (ARF GTPase 1)
- MXI1 (MAX interactor 1, dimerization protein)
- SLC25A36 (solute carrier family 25 member 36)
- VDAC1 (voltage dependent anion channel 1)
- AHNAK (AHNAK nucleoprotein)
- S100A10 (S100 calcium binding protein A10)
- WDR45B (WD repeat domain 45B)
- HSP90AB1 (heat shock protein 90 alpha family class B member 1)
- RBM39 (RNA binding motif protein 39)
- RAP1B (RAP1B, member of RAS oncogene family)
- NPEPPS (aminopeptidase puromycin sensitive)
- CXCL5 (C-X-C motif chemokine ligand 5)
- HBP1 (HMG-box transcription factor 1)
- IFRD1 (interferon related developmental regulator 1)
- RHOB (ras homolog family member B)
- STARD4 (StAR related lipid transfer domain containing 4)
- AP3B1 (adaptor related protein complex 3 subunit beta 1)
- HSPA9 (heat shock protein family A (Hsp70) member 9)
- SAR1A (secretion associated Ras related GTPase 1A)
- GARS1 (glycyl-tRNA synthetase 1)
- RLF (RLF zinc finger)
- CAMTA1 (calmodulin binding transcription activator 1)
- MORF4L2 (mortality factor 4 like 2)
- TNFRSF10B (TNF receptor superfamily member 10b)
- ATF3 (activating transcription factor 3)
- TAOK1 (TAO kinase 1)
- CSDE1 (cold shock domain containing E1)
- IRF2BP2 (interferon regulatory factor 2 binding protein 2)
- SRP72 (signal recognition particle 72)
- SSBP2 (single stranded DNA binding protein 2)
- ACSL4 (acyl-CoA synthetase long chain family member 4)
- GFPT1 (glutamine--fructose-6-phosphate transaminase 1)
- RAB7A (RAB7A, member RAS oncogene family)
- HDLBP (high density lipoprotein binding protein)
- CNOT2 (CCR4-NOT transcription complex subunit 2)
- YBX1 (Y-box binding protein 1)
- RPL6 (ribosomal protein L6)
- RSL1D1 (ribosomal L1 domain containing 1)
- ATP1B1 (ATPase Na+/K+ transporting subunit beta 1)
- HYOU1 (hypoxia up-regulated 1)
- WAC (WW domain containing adaptor with coiled-coil)
- LMO7 (LIM domain 7)
- SSR2 (signal sequence receptor subunit 2)
- HERC4 (HECT and RLD domain containing E3 ubiquitin protein ligase 4)
- TFRC (transferrin receptor)
- PMAIP1 (phorbol-12-myristate-13-acetate-induced protein 1)
- IER3 (immediate early response 3)
- IQGAP1 (IQ motif containing GTPase activating protein 1)
- WTAP (WT1 associated protein)
- IFIH1 (interferon induced with helicase C domain 1)
- ARID4B (AT-rich interaction domain 4B)
- ANXA2 (annexin A2)
- YWHAZ (tyrosine 3-monooxygenase/tryptophan 5-monooxygenase activation protein zeta)
- POLR2A (RNA polymerase II subunit A)
- COPB2 (coat protein complex I subunit beta 2)
- STAU1 (staufen double-stranded RNA binding protein 1)
- KMT2C (lysine methyltransferase 2C)
- CCDC47 (coiled-coil domain containing 47)
- CUX1 (cut like homeobox 1)
- MORF4L1 (mortality factor 4 like 1)
- BRWD3 (bromodomain and WD repeat domain containing 3)
- HDAC3 (histone deacetylase 3)
- B4GALT5 (beta-1,4-galactosyltransferase 5)
- TRA2A (transformer 2 alpha homolog)
- H1-0 (H1.0 linker histone)
- KLF6 (KLF transcription factor 6)
- UBAP2L (ubiquitin associated protein 2 like)
- ERO1B (endoplasmic reticulum oxidoreductase 1 beta)
- ABLIM1 (actin binding LIM protein 1)
- IGF1R (insulin like growth factor 1 receptor)
- CDH13 (cadherin 13)

Set: Simotinib_NCI-H460
Simotinib perturbation in NCI-H460 cell line (Tahoe Therapeutics)
